CRCGN012_HEPG2_24H:B07
Homo sapiens, Harmonizome dataset Carcinogenome Chemical Perturbation Carcinogenicity Signatures

coumarin 40.6 um perturbation at 24 h in HEPG2 (Carcinogenome)

Set type: small molecule perturbation
Association: gene-small molecule perturbation associations by differential expression of gene following small molecule perturbation
Measurement: gene expression by L1000 assay

Increased expression (24):
ANO1, HERC6, CSK, ADRB2, STK10, TIAM1, ALDOC, PPARG, SNAP25, ATP11B, P4HTM, PRR15L, EPHA3, MLLT11, ADGRE5, STIMATE, EVL, ABCC5, INPP4B, RALGDS, DIPK1A, SMARCD2, GPER1, KLHL9

Decreased expression (14):
SLC7A5, CCNB2, FBXL12, UGDH, FGFR4, PLK1, DHRS7, CD320, SLC35F2, LDHD, PRPF4, PRAF2, PKIG, XPO7
